TM7SF2
Homo sapiens, CM4AI KOLF21J CRISPRi Gene Perturbation Atlas, Harmonizome

Up-regulated genes (252):
ABCA9, ABCC9, ACHE, ACKR5, ADTRP, AGAP1, AKNA, ALOXE3, ANXA10, APOH, APOL6, AQP1, AQP10, ARFGAP2, ARG2, ARHGAP29, ASB10, ATOH8, AVPR1B, B3GNT8, BAHCC1, C14orf180, C16orf78, C2CD4A, CATSPERE,
CCDC177, CCDC185, CCDC83, CCL17, CD22, CEP295NL, CETP, CHIC2, CIB3, CLCA1, CLDN14, CLEC1A, CLEC2A, CLPB, CLRN1, COL15A1, COLEC10, COQ4, COQ5, CPA5, CPLX3, CRHR2, CRYGA, CTRC, CTSE,
DCAF4L1, DDX53, DOC2B, DUOX2, ELOVL2, EPB41L1, EPHB3, EPO, ERAP2, ERMN, EZHIP, FAM120C, FAM131C, FAM228A, FAM9B, FBXL8, FBXO7, FCRL5, FGF16, FNDC7, FOLR2, FOXN4, FPR1, FRMPD3, FRY,
GABRA6, GALNT5, GALP, GATA4, GCNT3, GDF10, GDF6, GFI1, GFI1B, GIMAP2, GLUD2, GOLGA6D, GPAT2, GPR151, GPR179, GPR37L1, GPR68, GRXCR2, H3C14, HAND2, HAO2, HIRIP3, HLA-B, HPGDS, HSD17B10,
IFITM10, IGFALS, IL16, IL5RA, INHBB, INTS2, ITGA8, KANK3, KASH5, KCNJ5, KLF2, LDLRAD4, LOC112694756, LRRC4, LY6L, LY6S, MANBAL, MGP, MON1A, MST1R, MXRA5, MYEOV, MYLK, MYLK2, MYOC,
NACA2, NAPSA, NDRG1, NHERF1, NIF3L1, NIPAL4, NOTUM, NT5E, NUPR1, NXPE4, OR10A2, OR10A3, OR4D9, OR4F17, OR52E6, OR52H1, OR56A1, OR6B1, P2RX1, PAGE4, PCDHGC4, PDC, PDCD1LG2, PDZD9, PECAM1,
PID1, PIK3C2B, PIP, PLCH2, PLEKHM2, PLPP7, POTEI, PPP1R14C, PRB4, PRDM16, PRICKLE4, PRL, PRM1, PRPF4, PRPF6, PRR35, PRSS50, PSMC3, PSTPIP2, PTGER4, PXK, RAX, REN, RGS21, RIC8A,
RIMBP3C, RIMS1, RMND5A, RNF130, RPUSD2, RTP1, S100A9, SCGB3A1, SCRIB, SEPTIN14, SFTPB, SGPP2, SHCBP1L, SHOX2, SLC17A8, SLC37A2, SLC44A5, SLC45A2, SLFN12L, SLITRK1, SLITRK2, SLX1A, SMCO3, SOSTDC1, SPATA3,
SPHKAP, SPMIP1, SQOR, STKLD1, STX11, SV2C, SYTL3, TAL2, TAS2R46, TBPL2, TCAP, TEX101, TEX12, TEX36, TEX55, TF, TG, THEM5, THOC6, TLE6, TLR8, TM4SF1, TMEM109, TMEM161B, TMEM178A,
TMIE, TMPRSS11A, TNFRSF13B, TNFRSF19, TOMM20L, TPPP2, TXNL4B, TYROBP, UBXN10, UNC13C, UNC93A, UPK3A, UTS2R, VAV1, VTCN1, VWA7, WFDC6, WNT16, WNT2, XKR3, ZAR1L, ZBED8, ZC3H11B, ZC3HAV1L, ZFPM2,
ZNF142, ZNF80
